Organism: Mus musculus (genes given as human orthologs)
Source: Harmonizome dataset RummaGEO Gene Perturbation Signatures
Set type: gene perturbation
Association: gene-gene perturbation associations by differential expression of genes across RNA-seq samples from NCBI GEO
Measurement: gene expression by RNA-seq

Increased expression (233):
C1orf174, CNOT11, RPP38, HIRIP3, OXSR1, GPATCH4, ERCC8, VDAC2, MRPL15, LMNB2, COMMD10, IGF2BP1, PPIH, ACTB, NOP16, AEN, ALYREF, UBLCP1, CCDC116, ZNHIT6, PDIA4, PPAN, IFT38, CDCA7, TMEM107,
DIPK1B, PPID, MRTO4, AMPD2, MRPL36, LRP8, TFRC, NAP1L1, NHP2, NCAPG, TGDS, BCL2L12, SYNGR1, CD226, SNU13, PHB2, MRPS2, COQ2, AK2, CFDP1, TMA16, CEP131, CCDC14, TIMM9, E2F3,
RSRC1, CDC25C, PIM2, KRR1, TXNL4A, RPF2, KEAP1, CCNH, RBMX2, ABCE1, NDUFA10, TMEM164, TOMM40, CLYBL, RPP30, SPRY4, CWC27, CDC123, OTULIN, CEP15, HEMK2, FABP5, SRSF1, EXOSC1, MRPL18,
TMEM126A, NOP58, ETFBKMT, GSTT4, PCLAF, AARSD1, PHPT1, DNAAF2, NAA50, CACYBP, SNRPD2, ARL9, CNDP2, IL2RA, MRPL40, DCTD, PSMA7, GASK1A, MRPS17, CHORDC1, RRP9, CHCHD4, CFAP298, IDI1, SRSF2,
TSSC4, STK39, SNRPD3, HIKESHI, PNO1, CCDC61, EBNA1BP2, DNAJB11, NAF1, H2AC4, PDF, CYCS, SKA2, GNL3, DLAT, SLCO4A1, TREML2, DNAJC2, GFM2, NUDT5, CCDC69, KNSTRN, NUDT1, SMYD2, VMA22,
CD200, DPY30, TM4SF5, UBE2C, POGLUT2, HAUS7, CINP, LYRM7, TARDBP, TSFM, WDHD1, TIMM17A, CEP83, PIGU, C8orf76, IRAG2, MRPS10, SURF2, UBE2M, MTRES1, MAZ, DLK2, BTBD19, NUP37, TADA2A,
DHFR, HEMK1, TPRKB, ANAPC15, NPW, PRELID3B, NOC4L, DPY19L1, SPAG7, PPA1, NMNAT1, MLF2, HADH, ORC6, DNPH1, CISD3, PSMD13, TFB1M, PTRH1, ATP5MC1, PDIA6, TIMM10, PIH1D1, UTP3, PSMC5,
DPAGT1, IFRD2, SNRPA1, THAP1, LYAR, EIF2B3, MRPL17, EXOSC7, AVEN, MAD2L1, LAD1, NUDT19, GEMIN2, AGPAT5, YBX1, DNAJC21, NMNAT3, RECQL4, FBL, STAP1, CCT8, NOP56, MAP4K1, HSP90B1, MRM3,
BRI3BP, C11orf98, SLC25A15, TMEM242, DUT, LSM2, GEMIN6, UBE2V2, SET, RIBC1, ERH, BORA, CDCA7L, MRPL11, UCHL5, TAF12, PTMA, GAR1, PNN, HDDC2, SRP19, LZIC, PIF1, BBS12, COQ7,
SINHCAF, SAPCD2, EEF1E1, MRPL2, TOMM40L, LCT, PARPBP, UMAD1

Decreased expression (262):
ARIH2, VAMP4, ST8SIA4, ITPKB, TGIF1, SF3B1, BTG2, BMAL1, APLP2, PPP1R15A, IST1, SERINC1, SNX18, CITED2, FYN, NEURL3, CYTIP, SKI, CACNA1F, MKNK2, SIRT1, PRKAR1A, KLHL24, NR4A3, VSIR,
MTHFR, TSPYL1, FAM107B, PSEN2, ETS2, MEX3B, TAX1BP1, PRPS1L1, RSRC2, PTTG1IP, PAK1, ASXL1, CDK11B, SLC35E2B, PHLDB3, TSC22D3, IL17RA, FBRS, ITPK1, GNA13, B4GALT1, TOB1, ATG9A, FOSL2, TUT7,
VOPP1, ELOVL5, IKBKE, OSTM1, PPP1R16B, YIPF3, SLC71A1, DNAJC12, TSC22D2, DNASE1L3, TMEM123, SPAG9, GCH1, ARHGEF10, NR4A1, TMEM167B, TBC1D10B, KCNH1, SERINC3, STK17B, CLCN4, ZHX2, ZSWIM4, SMAD7, CERK,
ATG14, ELF2, PER1, ESM1, TCN2, GPBP1L1, WBP1L, GABPB1, RSBN1L, SNX14, VGLL4, HGS, EMSY, ERO1B, ZFP36L2, BROX, SYF2, C6orf62, KDSR, TCP11L2, RRAD, TAPT1, LMBRD1, AFF1, TMEM64,
TIPARP, ATG12, EPC1, TBC1D17, NRBP1, IFNAR1, WWTR1, FCHSD1, GDI2, SYTL2, SEC62, NEIL1, PIK3R1, PINK1, ARL5B, PI4K2A, STX5, CORO7, SOCS3, FRAT1, MXD4, KIAA0040, ARMC7, RAB43, PDE7A,
SGK1, MARCHF7, MAP1LC3B, AXIN2, SIAH3, RGS2, BRD1, DUSP1, SUSD6, PLEKHB2, RASA3, GPAT3, CLK3, ARL8A, CYTH2, TMCC3, RAB11B, TBC1D8B, RIC8A, IRS2, TMEM106B, SNX20, ABCG1, FOXJ2, AEBP2,
ATG16L2, FLCN, ANTXR2, SLC37A3, GPR132, GYPC, FGD3, ZBTB10, ADGRE5, HERPUD2, IP6K1, PDE4D, BIN1, NR1D2, KDM2B, FOS, JMY, LEMD3, SIDT2, LATS2, RNF103, MAP4K4, BIRC2, PREX1, PTPN22,
PDE4B, SHLD1, FOXO1, USP2, CTPS2, MAML1, ERBIN, BCKDHA, ZNF654, CRBN, BAG3, SARAF, SEZ6L, LMBR1L, MACO1, CHMP1B, DNAJB4, PARP8, IFNGR1, SLC25A28, CD27, ZFP36, RAMP3, MEF2D, MAP3K1,
ALKBH6, AIG1, BSDC1, VPS37B, PCSK7, KANSL3, SP5, TNFRSF1B, MAN1C1, EPHX1, DENND4A, MAST4, PRR14, DUSP10, RAB2B, PLEKHA2, PHLPP1, RLF, SKIL, ARL4C, RNF145, BLCAP, MXI1, TMEM276, OGA,
SQSTM1, KLF6, ULK1, GPCPD1, FYB1, LRIG1, UBAP1, RBM5, SPAG4, MADD, MAN1B1, MBTD1, TNFAIP3, ESYT2, SLK, SUN2, MAP3K5, UBR2, JARID2, SLC25A36, DLGAP4, STAU1, NR3C1, SDK1, CRTC2,
UHRF2, MEST, TBK1, FAAH, ARAP2, SASH1, SLC35F6, EIF2AK3, ITGB7, MTMR6, SNRK, RB1CC1

Set: GSE151782_4_v_5_aim2_mouse
aim2 / 0h strain background c57bl6 /variation control spleen cd4+ cells ko vs aim2 / 24h strain background c57bl6 /variation stimulation anti cd3/cd28 spleen cd4+ cells ko (RummaGEO, )
Study: GSE151782
Link: https://rummageo.com/term-search?q=GSE151782
